# FGFR3 DRUGINHIBITION HUMAN GSE52452 SAMPLE 1881

Organism: Homo sapiens
Source: KEA3, kinase perturbations GEO library
Content: genes that change after a single kinase is perturbed (GEO study)

Genes (439):
ABCB11, ADCY3, ANLN, ANP32E, ANXA10, ARHGAP11A, ARHGAP11B, ARHGAP19, ASF1B, ASPM, ATAD2, ATAD5, AUNIP, AURKA, AURKB, BAG2, BARD1, BIRC5, BLM, BNIP3, BRCA1, BRCA2, BRIP1, BUB1, BUB1B,
C18orf54, C19orf48P, C4orf46, C5orf34, CAD, CCDC15, CCDC34, CCNA2, CCNB1, CCNB2, CCND1, CCNE1, CCNE2, CCNF, CD44, CDC23, CDC25A, CDC25C, CDC45, CDC6, CDC7, CDCA2, CDCA3, CDCA4, CDCA5,
CDCA7, CDCA8, CDK1, CDK2, CDKN3, CDT1, CEACAM1, CENPA, CENPE, CENPF, CENPH, CENPI, CENPK, CENPL, CENPM, CENPN, CENPO, CENPQ, CENPW, CEP128, CEP152, CEP55, CEP78, CGAS, CHAC2,
CHAF1A, CHAF1B, CHEK1, CHEK2, CHRNA5, CIP2A, CIT, CKAP2, CKAP2L, CKS1B, CKS2, CLSPN, CMSS1, CNTN1, CREG2, CTNNAL1, CTPS1, CTSE, CYP24A1, CYTOR, DCLRE1B, DDIAS, DDX21, DEGS1, DEPDC1,
DEPDC1B, DHFR, DHRS9, DIAPH3, DLGAP5, DNA2, DNMT1, DONSON, DPYSL3, DSCC1, DSN1, DTL, DTYMK, DUSP6, DUT, E2F7, ECT2, EIF5A2, EME1, ERCC6L, ERRFI1, ESCO2, ESPL1, ETV4, EXO1,
EXOSC2, EXOSC8, EXOSC9, EZH2, FAM111B, FAM216A, FANCA, FANCB, FANCD2, FANCG, FANCI, FANCM, FBXO5, FEN1, FIGNL1, FIRRM, FOXM1, GINS1, GINS2, GINS3, GINS4, GJB5, GJC1, GPAT3, GPSM2,
GSDMC, GSTCD, GTSE1, H1-3, H1-5, H2AC12, H2AC13, H2AC14, H2AC15, H2AC16, H2AC17, H2AC21, H2AC4, H2AC7, H2AC8, H2AX, H2AZ1, H2BC10, H2BC13, H2BC14, H2BC3, H2BC6, H2BC7, H2BC9, H3C1,
H3C10, H3C11, H3C13, H3C2, H3C3, H3C7, H3C8, H4C1, H4C12, H4C13, H4C14, H4C15, H4C2, H4C4, HAL, HASPIN, HAT1, HAUS1, HAUS8, HELLS, HIRIP3, HJURP, HMGB2, HMMR, HROB,
HSPA4L, IKBIP, IL18, IL7R, IPO4, IQGAP3, ITGA2, ITGA6, ITGB3BP, ITGB5, KIF11, KIF14, KIF15, KIF18A, KIF18B, KIF20B, KIF22, KIF23, KIF24, KIF2C, KIF4A, KIFC1, KNL1, KNSTRN, KNTC1,
KPNA2, KRT6A, KRT6B, KRT6C, LETM2, LIN9, LMNB1, LOC81691, LRRC8C, LYAR, MAD2L1, MASTL, MCM10, MCM2, MCM3, MCM4, MCM5, MCM6, MCM7, MCM8, MCTP1, MDC1, MELK, MFSD2A, MGME1,
MIR19B1, MIS18A, MKI67, MMD, MMS22L, MND1, MNS1, MPHOSPH9, MRTO4, MSH2, MTBP, MTFR2, MTHFD1, MYBL1, MYBL2, MYC, MYEOV, MYO19, NASP, NCAPD2, NCAPD3, NCAPG2, NCAPH, NDC1, NDC80,
NEIL3, NEK2, NEMP1, NETO2, NOC3L, NRP2, NUF2, NUP107, NUP155, NUP93, NUSAP1, OIP5, ORC1, ORC6, OSGEPL1, OVOS2P, OXCT1, PADI4, PAICS, PARP2, PARPBP, PBK, PCLAF, PCNA, PHF19,
PHTF2, PKMYT1, PLA2G4A, PLEK2, PLK1, PLK4, PNP, POLA1, POLA2, POLD1, POLD3, POLE, POLE2, POLQ, POLR1E, POLR3G, PPAT, PPP4R4, PRC1, PRIM1, PRNP, PROCR, PRPS2, PRR11, PSAT1,
PSIP1, PSMC3IP, PTTG1, PUS7, RAB23, RACGAP1, RAD18, RAD51, RAD51AP1, RAD51C, RAD54B, RAD54L, RANBP1, RFC2, RFC3, RFC4, RFC5, RFLNB, RFWD3, RFXANK, RIBC2, RNASEH2A, RNF26, RPA2, RPGRIP1L,
RRM1, RRM2, RTTN, RUMY1, RUMY4, RUVBL1, S100A2, S100A3, SAAL1, SACK1D, SACS, SASS6, SCML1, SERPINB3, SERPINB4, SERTAD4, SFXN1, SFXN2, SGO1, SGO2, SHCBP1, SHMT1, SKA1, SKA3, SLC16A1,
SLC1A3, SLC20A1, SLC25A15, SLC25A19, SLF1, SMC2, SMC4, SNORD22, SNORD25, SNORD27, SNORD28, SNORD30, SPAG5, SPC24, SPC25, SPDL1, SPRED1, SPRED2, STIL, SUV39H1, SUV39H2, TACC3, TCF19, TCN1, TEX30,
TGFB1, TICRR, TIMELESS, TIPIN, TK1, TLR4, TMC7, TMEM106C, TMEM109, TMPO, TNFRSF10A, TOP2A, TOPBP1, TPX2, TRAIP, TRIP13, TROAP, TTF2, TTK, TUBA1B, TUBA4A, TUBG1, TYRO3, UBE2C, UBE2S,
UBE2T, UCK2, USP1, VRK1, WDHD1, WDR76, XRCC2, XYLB, ZGRF1, ZNF367, ZNF485, ZNF850, ZRANB3, ZWINT
